Organism: Rattus norvegicus
Source: Enrichr library DrugMatrix
Set type: genes differentially expressed in rat or human cells and tissues after a compound
Resource: https://ntp.niehs.nih.gov/drugmatrix/

Up-regulated or higher (314):
Aadat, Abca2, Abcb10, Abcc4, Abtb2, Acaa1b, Acaa2, Acadl, Acox1, Acp5, Acsl3, Acta2, Acyp1, Adi1, Adora3, Adtrp, Auh, Agrn, Ak4, Akap4, Akr1b1, Akr1b15, Akr7a3, Akt1, Aldh6a1,
Ankrd13c, Anp32a, Anp32e, Anpep, Anxa1, Apcs, Apoo, Araf, Arf4, Arhgap27, Arid2, Arl2bp, Arl6ip5, Arl8b, Atp5f1a, Atp5f1c, Atp5mf, Atp6ap2, Atp6v1f, Atp6v1h, Bag1, Bpnt1, Bri3, C1qbp, Calb1,
Calm2, Canx, Ccng1, Cdc50a, Cdh1, Cdo1, Cfl1, Chdh, Chmp5, Chpt1, Chst10, Clcnka, Clic4, Clta, Cltc, Cnn3, Col4a5, Comt, Cpt1a, Cr1l, Cryab, Cs, Ctbp1, Ctsf, Ctsh,
Cubn, Cyb5a, Cyp4a8, Dazap1, Dcn, Ddit4l, Defb1, Dhtkd1, Dlat, Dlg1, Dnaja2, Dnajc8, Dock8, Dpp7, Dusp2, Dync1i2, Egf, Egln1, Ehhadh, Enpep, Ephx1, Ephx2, Ergic1, Ermp1, Esd,
Etfb, Etnk1, Fam120a, Farsb, Fibp, Fth1, Fxyd2, G3bp2, Gabarap, Gatad1, Gchfr, Gclc, Gclm, Ggh, Glod5, Glul, Glyatl2, Gpha2, Gpx2, Gpx3, Gsr, Gsta2, Gstm1, Gsta3, Gstp1, Gstt1,
Gstt3, Hand1, Hao2, HIAT1, Hibadh, Hif1a, Hk1, Hnrnpk, Hspa5, Hspa8, Ibsp, Id3, Immt, Inmt, Inpp5b, Ip6k1, Irf2bpl, Itgb1, Ivd, Ivns1abp, Kank1, Kansl3, Kcna2, Kdelr1, Kiaa1191,
Kmo, Krcc1, Ldha, Ldhb, LOC690109, Lrp2, Lypla2, Mapk6, Mapk8ip1, Mdh1, Mdh2, Mettl3, Mfn2, Mgat3, Mgp, Mgst1, Mif, Mmp2, Mphosph8, Mrpl28, Mrps35, Mrps5, Mrps7, Mtmr6, Myh9,
Myo9a, Ndfip1, Ndufa3, Ndufb11, Ndufs2, Ndufs6, Nek7, Nlgn2, Nme2, Nnt, Nptn, Nptxr, Nqo1, Nr0b2, Nudt4, Oplah, Osgin1, Ovca2, Pabir1, Paics, Palm2akap2, Pcbp1, Pccb, Pck1, Pdk2,
Pecr, Perp, Pgam1, Pgap6, Pgcka1, Pgk1, Plod2, Pnrc1, Pole4, Pon2, Popdc2, Ppfibp1, Ppp1cb, Ppp1r1a, Ppp1r1b, Ppp2cb, Prdx1, Prkar1a, Psat1, Psma2, Ptcd3, Pttg1ip, Purb, Pxmp4, Pyroxd2,
Rab11b, Rab5if, Rad23b, Ran, Rap1gap, Rbbp7, Rfk, RGD1561181, RGD1564906, Rhoa, Rida, Rmi1, Rnasek, Rnf128, Rnf19a, Rpl6, Rps10, Rps3a, Rps7-ps20, Rps8, Rpsa, Rrp7a, Rtl8a, S100a16, Sccpdh,
Sdcbp, Sdf2l1, Selenbp1, Selenof, Sephs1, Sephs2, Septin4, Sfpq, Slc22a12, Slc30a9, Slc38a2, Slc38a3, Snx3, Sod2, Sorbs1, Sostdc1, Sox18, Spon1, Spp1, Stard7, Stk38, Sts, Stt3b, Stx7, Sub1,
Tacr1, Tdrd7, Tfrc, Tgoln2, Thada, Tln2, Tmed10, Tmed9, Tmem183a, Tmem50a, Tmt1a, Tollip, Tpt1, Tspan12, Tuba1b, Tubb4b, Txn1, Txndc12, Txnip, Uba2, Ubl3, Ugdh, Ugp2, UGT1A6, Umod,
Uqcrc2, Uqcrh, Usf2, Uso1, Usp14, Usp33, Vdac3, Vegfa, Vps51, Wsb2, Xpo1, Xylb, Zfc3h1

Down-regulated or lower (286):
Abhd14b, Abhd17c, Acsm2, Acy1, Adipor2, Agxt2, Aifm1, Ak3, Akr1a1, Alas2, Anapc11, Anapc2, Anxa5, Aqp7, Arl1, Armc10, Atp1b1, Atp5f1d, Atp5mc2, Atp5po, Atp6v1c1, Atrnl1, Bkgd, Bnip3l, Bola1,
Bola3, Bsg, Btbd2, Btf3, C18h18orf32, C1h11orf58, C5h1orf210, Calml4, Ccdc12, Ccs, Cd74, Cdc42, Cela1, Ces1c, Cisd1, Cmbl, Cndp1, Coa5, Copb2, Coprs, Cops9, Copz1, Cox7a2l, Cpq, Crtap,
Crym, Cryz, Csde1, Cstb, Ctdsp1, Cwc27, Cx3cl1, Cxcl12, Cycs, Cyp2c11, Dao, Dcxr, Ddc, Ddx24, Degs1, Dek, Dgkg, Dhrs1, Dio1, Dmgdh, Dnajc15, Dnpep, Dph3, Dram2, Dusp11,
Dusp7, Dync1li2, Eef1b2, Eef2, Eif3h, Eif5, Elovl1, Emc3, Entpd4, Erp29, Etf1, Ethe1, Fahd1, Fahd2a, Fam98a, Fbp1, Fbxo9, Fbxw5, Fh, Fhl1, Fmc1, Fmo1, Fmo3, Fn3k, Fuom,
Furin, G6pc1, Gadd45a, Galnt11, Gamt, Gatm, Gbe1, Gc, Gda, Glmp, Gnb1, Gng13, Grhpr, Gucy1b2, H1f0, Haao, Hacl1, Hbs1l, HIST1H4B, Hnmt, Hoga1, Hpcal1, Hspbap1, Iah1, Idh3g,
Igfbp3, Igsf11, Ing4, Inpp5f, Kgd4, Khk, Kifc1, Klf9, Kmt5c, Krt7, Lactb2, Lamp1, Lamp2, Ldhd, Lhpp, Lias, Lmcd1, Lrpap1, Maf, Mal2, Manba, Map3k12, Mcee, Mcrip2, Med1,
Mesd, Micos10, Mpc1, Mrpl30, Mrps16, Mrps23, Mrps25, Mrps9, Msrb1, Mtarc2, Nat8f3, Ncbp1, Ndrg1, Ndufa10l1, Ndufaf8, Ndufb10, Ndufb5, Ndufb8, Nedd8, Nid2, Nit1, Nit2, Npc2, Npm1, Nrep,
Nsa2, Nudt16l1, Osbpl9, Oxa1l, Pah, Park7, Pdzk1ip1, Pfdn1, Pfdn5, Phb2, Pitpnb, Pkig, Plac8, Plpp3, Ppp1cc, Proc, Prodh2, Prph, Prss8, Psma1, Psma4, Psmb3, Psmd2, Psph, Ptgds,
Pth2r, Pts, Rab29, Rack1, Raly, Rarres2, Rbpms2, Retsat, Rhot1, Rin2, Rnaset2, Rpl10, Rpl10a, Rpl12, Rpl23, Rpl32, Rpl39, Rps11, Rps15, Rps19, Rps20, Rps6, RT1-Da, Sae1, Samm50,
Sar1b, Sat2, Sc5d, Scnm1, Sdhb, Selenop, Serping1, Sert1, Sertad1, Sf3b2, Sft2d1, Slc17a5, Slc19a1, Slc22a18, Slc22a2, Slc25a4, Slc29a3, Slc35b4, Slc4a4, Slc7a9, Slco1a1, Smim7, Sparc, Spats2, Spp2,
Sptbn1, Srgn, Ssr2, Stmp1, Sult1c2a, Dst, Sumo3, Taldo1, Tarbp2, Tbca, Tceal9, Tcp1, Tff3, Tgm2, Thnsl2, Tmem176a, Tmem256, Tmlhe, Tns1, Tprg1l, Tram1, Trap1, Trappc1, Trir, Tsc22d1,
Tst, Ttc1, Upb1, Urah, Use1, Vapb, Vps25, Wbp2, Wfdc2, Ybx1, Zeb1

Gene set: D-Limonene-1650 mg/kg in Corn Oil-Rat-Kidney-1d
